Snai1 (DataSet_11_326)
Mus musculus, KnockTF

Method: differential expression after knockdown or knockout of a transcription factor or cofactor; direction is not given

Most changed genes, in the source's order (200):
Alb, Gp6, Serpina3k, Dusp14, Mup11, Mpl, Trim15, Btbd16, Pls1, Cdcp1, Lcn8, Alox15, Dmbt1, Sall3, Ina, Itk, Gabrd, Hoxd9, Ltb, Nphs2, Eif4ebp3, Mkx, Cd27, Vil1, Ccdc30,
Bmp10, Klra8, Prss12, Lime1, F5, Gm16845, Fga, Pnpla1, Mup14, Galr2, Slc9b1, Sack1a, Ccno, Fut2b, Hrg, Prtg, BB014433, Ldlrad2, 4933424G06Rik, Gbx1, Slc22a8, A330040F15Rik, Camp, Otof, Themis,
Cd8a, Derl3, Aqp6, Ect2l, Vnn1, Lin28b, Vmn2r97, Unc5c, Kng1, Cnr1, Serpina3f, Lsm5, 1600029O15Rik, Lgals12, Apol8, Ovol1, Frmd3, Fut4-ps1, Apob, Apoa1, Tubb1, Prr22, Mctp2, 4930562C15Rik, Serpinc1,
A330076H08Rik, Nxnl2, Grm4, Rab39b, Klk7, Slc26a9, Meiob, Ces3a, Mup12, Mup3, Tmem40, Gnat1, Aspg, Capn11, 4930426L09Rik, Hes7, Tmem72, Lhfpl3, Htr1b, Mcoln3, P2ry4, Prr15l, Cyp17a1, Diras1, Dmp1,
Tmprss6, 4933411E08Rik, Grid1, L3mbtl4, Slc35g3, 1110032F04Rik, Ccr4, Gm14169, Gm16287, Gm5464, Gpat2, Hbq1b, Lct, Slc4a5, Wnt7b, Trim69, Il25, B230319C09Rik, Wdr93, Hecw1, Slc28a1, Usp9y, Pomc, Dpf1, Lrrc71,
Wdr72, Elavl2, Wnt6, Barx2, Synb, Ntng1, Il11, Gpr18, Crygn, Gm10432, Gm20743, Gc, Reg3b, Tat, Saa3, Caly, Pax3, C630031E19Rik, Krtap5-5, Mab21l1, Slc26a5, Apoh, Mapk13, Slain1, Zbtb8b,
1700029N11Rik, Fmn2, Rangrf, Gm13278, Il31ra, Gm20878, Tdrd1, Ndp, Grem2, Slc12a1, Ryr1, Spata9, Slc25a2, Lyzl4, 5730507C01Rik, Dsg1a, Cdc25c, Ppp1r36, Slc12a3, 4933416M06Rik, H2-Eb2, Skint3, Six6, Pgpep1l, Tmem236,
Gata1, Tmprss9, Fgf17, Stil, Lhx9, P2ry10, Klrk1, A330032B11Rik, Or2t43, Spink2, Syt4, Celf3, Krt14, 6330409D20Rik, Gm16863, Slc23a1, Gp9, Cdh1, Camk4, Fam228a, Gm5124, Cps1, Or2o1, Fbxl13, Fndc3c1
